Organism: Homo sapiens
Source: Enrichr library LINCS L1000 Chem Pert
Set type: genes differentially expressed after treatment with a drug or compound
Resource: https://clue.io/

Up-regulated or higher (33):
DEXI, DCLK1, HLA-DMA, GABRA6, IL13RA1, DNAJC9, ARHGEF3, ADAM23, PTMA, ZNF821, BAHD1, MELK, RNF34, PMM2, RUVBL1, INVS, PTK2B, GYS1, ALPK1, IGHM, ZNF586, HSPH1, B3GALT1, LINC01565, CA14,
CORO1A, DYRK1B, AKT3, IMPG1, SH3BP5, CCND1, APOD, OLFML2B

Down-regulated or lower (37):
FXYD7, KLK2, CDH6, ISG20, HTR2C, HTR3A, COPS8, CTSS, KIF5C, LRRC15, GBE1, RARB, RPAIN, TCF3, XPNPEP1, LILRB2, RBCK1, MEAK7, ADRB2, ADCY2, KDM6A, GATA1, C11orf71, ASRGL1, PANK4,
GAR1, KIR2DL2, PLK1, NUP98, ST3GAL6, IMPDH1, PNLIPRP2, BCLAF1, EIF3I, ARHGAP33, ATG4A, ODAD2

Gene list: CPC014 SKB 24H-stock1s-53863-10.0
